Organism: Mus musculus
Source: Enrichr library HDSigDB Mouse 2021
Set type: gene signatures collected for Huntington's disease research
Resource: https://www.hdinhd.org/

Genes (1308):
Map1lc3a, Hspa1a, Bmp7, Slc18b1, Dnajb5, Notch1, Bnip3, Stard8, Atp6ap2, Pak3, Col9a3, Dpm2, Trpc5, Xylt2, Cdk16, Stag2, Slc16a2, Slc9a3, Stxbp5l, Map7d3, Cep104, Pitx1, Abcc2, Slc25a10, Rragb,
Mecp2, Chic1, Hsd17b1, Nrxn3, Mtmr11, Grm3, Kcna7, Tcea2, Bcan, Flnb, Rnaseh2c, Gata3, Agap1, Fkbp5, Vstm2b, Ccna1, Mid2, Pcdhgb2, Sowahd, Timp1, Clic6, Cox7b, Gpr37, Frmd5, Tmeff2,
Erbb2, Dctn4, Tbx15, Cabcoco1, Pde6b, Uba1, Atp2a3, Ldoc1, Meioc, Timm13, Celsr3, Slc35a2, Wdr44, Uhrf1, Papln, Lefty2, Rpp25, Hoxb9, Tmem255a, Dnai1, Fam124a, Med14, Esyt1, Rnps1, Fxyd1,
Plxnc1, Fam50a, Usp9y, Dab2ip, Usp9x, Alg13, Plxnb3, Fbxo21, Ercc6l, Mtcl2, Plekhb1, Ccnq, Cyp24a1, Rhpn2, Sox1, Snx31, Smurf2, Actn2, Psmd10, She, Prdm8, Nhsl2, Lage3, Klhl34, Erbb3,
Lamc1, Xylt1, Lox, Stk26, C1ql1, Nub1, Pax3, Mlxipl, Rbm3, Hspa1l, Mageh1, Mir106a, Mmachc, Smc1b, Plpp4, Cldn15, Phka1, Duox2, Bok, Gla, Tmem45b, Tbcd, Ocrl, Irak1, Hras,
Kank1, Gabra3, Ftx, Apln, Btbd6, Cox7a1, Dlg3, Axin2, Echdc3, Fa2h, Ahnak, Ciart, Disc1, Hoxb7, Arhgef9, Ccnyl1, Hmgb3, Cilp2, Setd1b, Rap2c, Itpripl2, Cd247, Tspan10, Syt16, Naa10,
H2bc18, Mid1ip1, Kctd11, Uqcrc1, Rps6ka3, Sdccag8, Zcchc14, Trio, St18, Sp6, Sema4b, Ebp, Slc17a7, Pin4, Arhgef17, Spata18, Nectin1, Slc7a10, Morf4l2, Cradd, Dgkk, Rtl8a, Zcchc12, Arvcf, Ccdc3,
Cpt1b, Tceal3, Zmiz1, Eola1, Sbf2, Xiap, Cdh1, Rbm10, Rhod, Nkrf, Rara, Nacad, Col16a1, Nkx2-2, Zic3, Rab9b, Rnf32, Prps2, Dmd, L1cam, Rbbp7, Klc2, Gpc3, Radx, Emp3,
Pcdhgb6, Nsdhl, Thbs1, Irx1, Usp27x, H4c6, Pcdh19, Tmem35a, Klhl13, Bex3, Rnpc3, Tmem171, Hnf1b, Klf14, Camta1, Prom1, Slc25a5, Cenpb, Ubl4a, Chat, Vars2, Pim2, Fxyd6, Spin4, Rfesd,
Pcdhga7, Ar, Auts2, Fndc11, Bcl3, Cpeb1, Amer1, Slc12a8, Rpl10-ps3, Sox4, Plcb2, Gsc, Igsf11, Rasa3, Ppp1r3f, Tceal1, Ccdc42, Las1l, Tedc1, Pir, Pabpc5, Ccr10, Prdm14, Gpr62, Kif21b,
Tmsb15a, Fundc2, Maml1, Egr4, Dpysl5, Trim9, Lratd1, Gcnt2, Taf4, Pou3f4, Rp2, Mcts1, Fer, Rps4x, Kcnc4, Nrk, Gulp1, Slc44a2, Stk24, Adam11, Aifm1, Gfi1, Tnfrsf10b, H3c2, Mturn,
Lpar5, Cmc4, Pcdhgc3, Irs2, Slc10a3, Efcab3, Ammecr1, Brcc3, Cacnb2, Hcfc1, Tmsb4x, Smurf1, Dffb, Rai2, Npm2, C1galt1c1, Nhs, Tmtc4, Pcdhga3, Aldh3a1, Meis1, Lmx1a, Dcaf12l1, Hoxa3, Mga,
Lbx1, Cdk18, Zic4, Usp11, Pwwp3a, Arhgap4, Cmya5, Il13ra1, Tns3, B4galnt3, Foxf1, Pcsk1n, Gpc4, Sdhd, Irx2, Ndufa1, Rgmb, Hoxc4, Slc8a2, Trim71, F8, Ttc12, Mir193a, Trps1, Ints6l,
Amot, Maz, Lrch2, Pdha1, Hoxc6, Cul4b, Trpc4, Fam181b, Has1, Fxyd7, Ribc2, Map2k3, Ntsr1, Hoxd8, Mpzl1, Cimip2c, Slc9a6, Fam120c, Haus7, Pcdhga10, Antkmt, Zbtb45, Gemin8, Mrps18a, Nrip3,
Pgrmc1, Osbpl1a, Lhfpl2, Lrif1, Avpr1a, Sult4a1, Vwc2, Foxd3, Speg, Stk32c, Pcdh11x, Gata6, Ikbkg, Huwe1, Cadm1, Cited1, Apool, Fam229b, Tbx3, Phax, Ric3, Timm8b, Asah1, Zyg11a, Cdkl5,
Acap1, Eif1ax, Sytl4, Pdzd4, Shox2, Tapbp, Doc2b, Hoxb1, Ptprn, Bcorl1, Oprl1, Slitrk1, Nhlh2, Slc27a1, Padi2, Antxr2, Atoh8, Prrt3, Siglec15, Dst, Plec, Tbx4, Bex1, Cnp, Ltk,
Arhgef3, Eda, Spg11, Pde8a, Rgs19, Snord61, Mmp15, Col4a5, Lca5, Reps2, Rlim, Upf3b, Dsc3, Lpin1, Isg20l2, Fancb, Kcnc3, Nudt10, Ank2, Tfap2a, Atp7a, Slitrk4, Sp5, Bach2, Ier5,
Slc6a1, Slc25a43, Krt19, Mr1, Hoxa4, Cd164l2, Plekho2, Tmem229a, Ier3, Tceal8, Lrrk1, Spi1, Prdx4, Klhl4, Gprasp2, Araf, Agap2, Lamb3, Edaradd, Krt77, Traf3ip2, Apbb2, Rora, Smad2, Ypel4,
Hoxa6, Tube1, Pax6, Pitpnc1, Suv39h1, Tgfbr2, Kdm5d, Amelx, Tmlhe, Porcn, Slc25a14, Cers4, Cck, Acvr1, Plxna3, Stim1, Dnali1, Kcnab3, Hoxb6, Ebf1, Il7, Arhgef28, Mmgt1, Cdkn1c, Scnm1,
Fkbpl, Slc38a4, Myadml2, Msx2, Ftsj1, Magt1, Nfix, Bmp8a, Lrba, Map3k20, Nrg3, Zdhhc9, Pja1, Derl3, Kcnd1, Vwa1, Lbx2, Whrn, Xkrx, Cenpi, Atg4a-ps, Gpr37l1, Ckb, Dusp1, Acot10,
Intu, Map3k15, Shisa2, Tro, Ttbk1, Ap1s2, Mamstr, Gpr101, Crygn, Gga2, Crtac1, Lhx6, Pwwp2b, Ccdc163, Ssbp1, Irs4, Rbbp4, Cdx4, Eif2ak4, Pcdh17, Gdf7, Mospd2, Sowaha, Gramd1b, Hspa1b,
Shc4, Prdm6, Myo1f, Fgf2, Tle1, Cfap47, Mgmt, Nrg2, Tspan14, Taf1, Ap3m2, Maged1, Abcf1, Gsx1, Chrdl1, Cog2, Esx1, Mgat3, Sdcbp2, Pbx1, Vwa8, Mpdu1, St3gal6, Dll1, Amer3,
Shb, Cntn1, Spock2, Fgd1, Arhgap45, Diaph2, Pfn3, Cnrip1, Pcdhga12, Htr2a, Nek6, Slc25a38, Cracdl, Tafa1, Ubqln2, Gatm, Rbmxl1, Myom2, Dock11, Rab33a, Thbd, Calb1, Hormad2, Phyhipl, Smc1a,
Ribc1, Glud1, Sned1, Dysf, Tceal5, Shroom4, Psma6, Phka2, Msc, Plod1, Maob, Hoxd11, Zc3h12d, Nap1l2, Dach2, Nyap1, Snx12, Magee2, Serpinb9h, Tgfb3, Cmtm5, Pde4d, Ece2, Col4a6, Sat1,
Dio3, Efnb1, Arhgef12, Ppp1cc, Tbc1d8b, Cdkl2, Rbmx2, Nkap, Nbeal2, Nfic, Nr5a1, Slc6a4, Ndufb11b, Uprt, Rgs14, Tex26, Phf6, Fbxl14, Mid1, Runx3, Rin1, Sox10, Sms, Thap3, Mettl16,
Atf6b, Odc1, Hapln2, Tsr2, Emd, Ebf3, Tril, Ppt2, Neurog2, Rpl36a, Elmod1, Atg16l2, Nfkb2, Marcksl1, Pnck, Arhgef6, Prr7, Gria3, Ak1, Pdlim2, Gabrq, Agbl4, Pim1, Ubxn7, Gtf2h4,
Rab1b, Dnajc6, Gfra1, Eif3a, Arx, Dkc1, Bcor, Ptprf, Prnd, Fgfr2, Dnmt3a, Lrrc71, Pdha2, Pola1, Ces4a, Dhx40, Meox2, Shisa6, Zbtb33, Trim31, Zmym3, Ell2, B3glct, Mrtfb, Mab21l2,
Rtl4, Hoxb4, Vbp1, Gnpnat1, Afap1, Pou3f1, Arpc1b, Lancl3, Rbm41, Foxk1, Hoxd10, Ube2a, Brwd3, Gnaq, Ntng2, Bhlhe40, Syt15, Thbs2, Grik2, Pcdhb1, Paqr9, Slc6a8, Prdm16, Ssbp4, Pcdhgb5,
Pcdhga5, Efhc2, Cr1l, Aldh1a3, Nxt2, Hsfy2, Gemin7, Kirrel3, Aars2, Snx25, Elavl3, Pou3f2, Carmil2, Trim72, H3c13, Slc7a3, Adra1a, Uty, Foxo4, Sstr1, Ccdc160, Wdr45, Mbnl3, Zbtb46, Nkx2-4,
Sh3kbp1, Dennd1c, Hlcs, Mir718, Traf5, Nudt15, Hccs, Cpeb4, Mus81, Gpr6, St7, Map7d2, Mtcp1, Jade3, Unc79, Mtmr7, Dnase1l1, Zik1, Ikzf3, Lamp2, Lrp5, Apoo, Egfl6, Pcdhgb7, Brf1,
Kcnj11, Igf1r, Arhgap22, Rasgef1c, Hs3st3a1, Elovl4, Prickle3, Tbl1x, Pax9, Dynlt3, Nmt1, Scube1, Pacs1, Foxk2, Pbdc1, Adamts17, Chml, Igsf1, Fezf2, Ddr1, Per3, Il4i1, Nr0b1, Matn2, Ampd2,
Tpi1, Pnma3, Hdac6, Tor4a, Rhob, Galnt12, Tnfrsf1a, Tbx22, Prlhr, Cacna1f, Shld2, Egr3, Rec8, Prrg1, Bcap31, Lepr, Akap11, Six6, Prdm13, Serp2, Ppp1r14a, Atrx, Gprasp1, Klf8, Abhd15,
Raver1, Syt11, Nxph2, Mbp, Nexmif, Ppp1r9b, Aire, Tmem164, Rasal1, Acta2, Rinl, Ids, Tnxb, Gpc6, Mtmr1, Neurod2, Piga, Dbp, Rgn, Nab2, Rrs1, Tbc1d1, Tnk1, Rsph9, Mocs1,
Mta3, Adgrl4, Htatsf1, Ssr4, Ybx2, Abcb7, Adgrb1, Prps1, Hs3st3b1, Tnrc18, Amn, Col18a1, Dr1, Apex2, Fosl2, Gas7, Hnrnph2, Samd11, Fam3a, Sim1, Card14, Spaca5, Elf4, Msn, Pdzd11,
Pcdh8, Kif17, Bmp4, Hs6st2, Adcy9, Myo1d, Fosb, Cdk5r1, Hoxa2, Ptk2b, Vax1, Idh3g, Pcdhga11, Med26, Nefm, Vsig10l, Kcnk15, Hnrnpf, Tfdp1, Vti1b, Mnd1, Chm, Dusp9, Cdk6, Zscan18,
Trim2, Scn2b, Eif3m, Foxl2, Lhx2, Slc18a3, Upp1, Def6, Myo1g, Cnksr2, Slc9a7, Osbpl5, Dchs2, Foxe3, Ssbp3, Dazl, Maged2, Syn1, Sall3, Zrsr2-ps1, Aff3, Ddx3x, Renbp, Uxt, Tspyl2,
Zic5, Pcdhga1, Zxdb, Ankrd44, Enox2, Piezo2, Esr1, Tbc1d25, Mospd1, Stmn4, Des, Rtl9, Medag, Smim10l2a, Usp53, Armcx2, Itpr1, Mapk15, Il1rapl1, Shroom2, Lmx1b, Dcaf12l2, Dusp15, Ddx3y, Armcx6,
Hdac7, Dlx6, Syne3, Trim15, Farp1, Pcdhgb4, Ttyh2, Pcdhgc4, Scn4b, Mcc, Txlng, Atp6ap1, Skida1, Fzd7, Mpl, Pgrmc2, Clec2l, Myof, Il1rapl2, Mcf2l, Lysmd2, Cpt1c, Map3k8, Gykl1, Ebf4,
Rbmx, Thoc2l, Tlx2, Pgk1, Islr2, Fxyd3, Fam199x, Nrip2, Zfpm1, Plekho1, Timm17b, Scml2, Dcx, Ctps2, Ecel1, Grm2, Btbd19, Ldb3, Mpp1, Mex3d, Tsc22d3, Plekhh3, Rere, Wdr13, Hspb7,
Tspan7, Marcks, Pfkl, Ankrd34a, Echdc1, Aff2, Slc25a53, Ankrd11, Cdc42ep5, Xk, Usp42, Syp, Inhbb, Abca7, Sox2, Macrod2, Kdm3b, Nav1, Mcf2, Morc4, Magix, Adam19, Tmem87b, Slitrk2, Fbll1,
Skap1, Cmpk1, Vav2, Sox18, Pde7b, Hoxc5, Zbtb38, Hhip, Tceanc, Csgalnact1, Pde4c, Pllp, Zic1, Ppp2r2b, Slc38a5, Zmat1, Nrtn, Ophn1, Phactr1, Pxk, Zdhhc15, Clcn4, Mpp2, Lefty1, Nlgn3,
Fam219a, Gspt2, Phf8, Lig4, Nup62cl, Elk1, Prph, Rgs22, Dmrta2, Gnl3l, Rpgr, Gpr50, Sh3bgrl, Nono, Rtn1, Rnf208, Slc22a23, Cpa2, Abca3, Hmgn5, Ogt, Eml3, Lrp1b, Grm1, Flna,
Praf2, Vma21, Pcdhgc5, Ski, Kl, Fhit, Csnk1d, Igbp1, Ttyh3, Lmnb2, Rpl39, Klf6, Maml3, Pqbp1, Irx4, Ulk2, Dbndd2, Cd81, Cdc14b, Hoxd9, Astn2, Rps6ka6, Gabre, Sptbn1, Utp14a,
C2cd4a, Nat8l, Ttyh1, Sytl1, Srpx, Alpk3, Tab3, Ttll10, Gpr158, Rgs9bp, Nrbf2, Gpr173, Maoa, Prkcz, Gripap1, Otud5, Klhl15, Pcdhga2, Dctn1, Macroh2a2, Exoc3l4, Adgrg1, Armcx5, Hoxb3, Klhl35,
Ppp2r1a, Irf6, Mtm1, Ptpdc1, Cidea, Pcyt1b, Cetn2, Rbfox2, Kif1a, Loxl2, Fhl1, Pcdhga6, Nsd1, Srpk3, Prkx, Syngap1, Map4k1, Gpc5, Nol4l, Cask, Sox3, Cnnm2, Raver2, Osr2, Notch4,
Rtp1, Mthfd1l, Pdk3, Cdh24, Prrt1, Vasn, Glra1, Slc43a1, Ism1, Leprot, Myo10, Rab39b, Sp8, Tubb3, Rhobtb3, Rnf112, Slc6a6, Clcn5, Wnk3, Pcdhga9, Fbxo39, Pcdhga8, Ptchd1, Ephx3, Col9a2,
Coro7, Cstf2, Usp51, Vps26c, Mir1247, Hand2, Kcnn4, Slc7a5, Fgf18, Kdm5c, Acsl4, Itm2a, Hsd17b10, Aldh7a1, S100a6, Slc25a22, Ctif, Agrn, Tfap2b, Htra1, Zbtb22, Rtn4rl1, Tmem185a, Pde8b, Magee1,
Taf9b, Zfx, Lysmd1, Kcnj12, Rpl36al, Glcci1, Rtl5, Lonrf3, Tektl1, Mideas, Amer2, Ccdc22, Rps6kl1, Chst7, Snx21, Hoxa5, Olig2, Gab3, Gpkow, Qrfpr, Fabp5, Sorbs3, Gdnf, Arhgap6, Nxph4,
Med12, Tceal9, Tfe3, Hdac8, Frmpd4, Bex6, Tox3, Trmt2b, Nfasc, S100b, Fmr1, Dbx1, Dusp6, Frmd4a, Foxf2, Hoatz, Maff, Gata5, Tpbg, Gpm6b, Phtf1, Gng7, Pank4, Dennd10, Ninj2,
Abcd1, Ttc22, Taf7l2, C2cd4b, Trim67, Fmc1, Dnaaf6, Tnfaip2, Ado, Mbtps2, Tceal7, Cd99l2, Henmt1, Ptprn2, Wnk4, Foxp4, Fgf13, Armcx1, Plekha2, Fbxo34, Stk11, C2cd4d, Spock3, Spidr, Msl3,
Arid5b, Akap5, Ltbp2, Hr, Klhl3, Penk, Cyb5r2, Fas, Cdh9, Paqr6, Jph4, Yipf6, B3gnt9, Dixdc1, Foxi2, Hdx, Espn, Plp2, Rdh10, Atad2, Six3, Smarca1, Kdm6a, Pcdhga4, Ptgds,
Nsun5, Add3, Hoxa7, Rnf128, Rin3, Foxc2, Armcx3, Fez1, Crmp1, Mta2, Pcdhgb1, Sod3, Tmem47, Adgrg2, Ndp, Nde1, Mosmo, Zc4h2, Map3k11, Htr2c, Dot1l, Pomgnt2, Heph, Rnf207, Slc16a1,
Gdpd2, Armcx4, Pou3f3, Gdi1, Bgn, Tspan6, Msi2, Fhl2

Set: Changes In DNA Methylation In Frontal Lobe Of AD Vs Control GSE72778
Study: GSE72778
